GSK2334470
Homo sapiens, Enrichr library Proteomics Drug Atlas 2023

Set type: proteins whose abundance changes after treatment with a compound
Resource: https://www.nature.com/articles/s41587-022-01539-0

Up-regulated or higher (148):
ABCA7, ABLIM2, ABTB1, ACSS2, AHNAK2, AKAP12, ALDH6A1, ALDOC, APOB, APPL2, ARG2, ASIC1, C4BPA, CAV1, CAVIN3, CCNE2, CD63, CELSR2, COL14A1, COQ8A, CPA4, CRELD1, CRELD2, CRIM1, CRYL1,
CTBS, CTH, CTHRC1, CUX2, CYP51A1, DHCR7, DUSP4, DUSP6, DYNLT3, EGR1, ERG28, EVPL, FADS1, FAM241A, FBXL20, FBXL8, FDFT1, FGFBP1, FGFR4, FIZ1, FOXO1, FTL, GLRX, GRB7, GSS,
GULP1, H1-0, H6PD, HAL, HECA, HECW2, HMGCR, HMGCS1, HSD17B7, HSP90B1, HSPA5, HSPG2, HYOU1, IDI1, INPP5J, IRS2, ITGB4, ITM2C, ITPRIPL2, JAG1, KLHL36, LRP10, LRP11, LSS, LTBP3,
LTBP4, MAGEA2, MBNL2, MBTPS1, MISP3, MMAB, MORC4, MOSPD1, MSMO1, MT1E, MT1X, MT2A, MVK, MYH15, NDRG1, NR1D1, NR4A2, NT5E, OPTN, OS9, PBXIP1, PCMTD1, PCMTD2, PDCD4, PDLIM3,
PIP, PLCH1, PLEC, PNPLA2, PPL, PPP1R15A, PRG4, PSMB10, PTPRF, PTPRS, RBL2, RHBDD1, RNASE4, RNF145, RTN4R, SBSN, SCD, SDHAF4, SEC24D, SERPINE1, SH3D19, SLC1A1, SLC25A1, SLC30A6, SLC38A10,
SLC43A2, SLC67A1, SPATA13, SQLE, SREBF2, SYBU, SYTL1, TBC1D8, THSD4, TM7SF2, TMC4, TMEM59, TMEM64, TNFRSF6B, TRIM2, TSPAN3, TST, UNG, VGF, VSIR, VTN, WIPI1, YPEL5

Down-regulated or lower (148):
- EDRF1 (erythroid differentiation regulatory factor 1)
- GABARAPL2 (GABA type A receptor associated protein like 2)
- CALCOCO2 (calcium binding and coiled-coil domain 2)
- COA4 (cytochrome c oxidase assembly factor 4 homolog)
- CCNB1 (cyclin B1)
- HECTD1 (HECT domain E3 ubiquitin protein ligase 1)
- RND3 (Rho family GTPase 3)
- PRR11 (proline rich 11)
- PABPC1 (poly(A) binding protein cytoplasmic 1)
- ANKRD24 (ankyrin repeat domain 24)
- CDKN3 (cyclin dependent kinase inhibitor 3)
- SHCBP1 (SHC binding and spindle associated 1)
- FOXO3 (forkhead box O3)
- TTC31 (tetratricopeptide repeat domain 31)
- ZRANB1 (zinc finger RANBP2-type containing 1)
- SAPCD2 (suppressor APC domain containing 2)
- TNIP2 (TNFAIP3 interacting protein 2)
- ZNF320 (zinc finger protein 320)
- TUBE1 (tubulin epsilon 1)
- STYK1 (STY kinase 1)
- ASB6 (ankyrin repeat and SOCS box containing 6)
- ZFP36L2 (ZFP36 like 2 zinc finger CCCH-type)
- AZIN1 (antizyme inhibitor 1)
- KIF2C (kinesin family member 2C)
- ANLN (anillin, actin binding protein)
- SLC1A3 (solute carrier family 1 member 3)
- IPPK (inositol-pentakisphosphate 2-kinase)
- PLIN2 (perilipin 2)
- BORA (BORA aurora kinase A activator)
- PTTG1 (PTTG1 regulator of sister chromatid separation, securin)
- UBE2S (ubiquitin conjugating enzyme E2 S)
- ZCCHC2 (zinc finger CCHC-type containing 2)
- TFAP2E (transcription factor AP-2 epsilon)
- TPGS2 (tubulin polyglutamylase complex subunit 2)
- YDJC (YdjC chitooligosaccharide deacetylase homolog)
- VDR (vitamin D receptor)
- HERC3 (HECT and RLD domain containing E3 ubiquitin protein ligase 3)
- PBK (PDZ binding kinase)
- KLHL21 (kelch like family member 21)
- ARMC7 (armadillo repeat containing 7)
- CDC34 (cell division cycle 34, ubiquitin conjugating enzyme)
- ALDH1L2 (aldehyde dehydrogenase 1 family member L2)
- CHST3 (carbohydrate sulfotransferase 3)
- BCAR3 (BCAR3 adaptor protein, NSP family member)
- TTK (TTK protein kinase)
- PKN3 (protein kinase N3)
- ADM (adrenomedullin)
- SELENOW (selenoprotein W)
- BUB1B (BUB1 mitotic checkpoint serine/threonine kinase B)
- SESN1 (sestrin 1)
- PROCR (protein C receptor)
- INCENP (inner centromere protein)
- SGO2 (shugoshin 2)
- CDCA8 (cell division cycle associated 8)
- KPNA2 (karyopherin subunit alpha 2)
- DLGAP5 (DLG associated protein 5)
- CHMP4C (charged multivesicular body protein 4C)
- GPRC5B (G protein-coupled receptor class C group 5 member B)
- CADPS2 (calcium dependent secretion activator 2)
- TOR4A (torsin family 4 member A)
- YRDC (yrdC N6-threonylcarbamoyltransferase domain containing)
- PLK1 (polo like kinase 1)
- KCTD17 (potassium channel tetramerization domain containing 17)
- DCLRE1C (DNA cross-link repair 1C)
- UCK2 (uridine-cytidine kinase 2)
- SEMA7A (semaphorin 7A (JohnMiltonHagen blood group))
- KRT222 (keratin 222)
- UBE2C (ubiquitin conjugating enzyme E2 C)
- ESPL1 (extra spindle pole bodies like 1, separase)
- BUB1 (BUB1 mitotic checkpoint serine/threonine kinase)
- NKIRAS1 (NFKB inhibitor interacting Ras like 1)
- AURKA (aurora kinase A)
- RFK (riboflavin kinase)
- SHQ1 (SHQ1, H/ACA ribonucleoprotein assembly factor)
- RAP1GAP (RAP1 GTPase activating protein)
- SATB2 (SATB homeobox 2)
- SOX4 (SRY-box transcription factor 4)
- RMDN2 (regulator of microtubule dynamics 2)
- RGS3 (regulator of G protein signaling 3)
- WSB2 (WD repeat and SOCS box containing 2)
- RCHY1 (ring finger and CHY zinc finger domain containing 1)
- KMT5A (lysine methyltransferase 5A)
- AAGAB (alpha and gamma adaptin binding protein)
- TIGD1 (tigger transposable element derived 1)
- SPAG5 (sperm associated antigen 5)
- CHURC1 (churchill domain containing 1)
- CPEB4 (cytoplasmic polyadenylation element binding protein 4)
- SMTN (smoothelin)
- MEX3C (mex-3 RNA binding family member C)
- KIF20A (kinesin family member 20A)
- MALSU1 (mitochondrial assembly of ribosomal large subunit 1)
- UBE2B (ubiquitin conjugating enzyme E2 B)
- CDC20 (cell division cycle 20)
- CEP72 (centrosomal protein 72)
- UBE2T (ubiquitin conjugating enzyme E2 T)
- WDR53 (WD repeat domain 53)
- KBTBD8 (kelch repeat and BTB domain containing 8)
- DDB2 (damage specific DNA binding protein 2)
- KNSTRN (kinetochore localized astrin (SPAG5) binding protein)
- CCNB2 (cyclin B2)
- ACTBL2 (actin beta like 2)
- TYMS (thymidylate synthetase)
- METTL2A (methyltransferase 2A, tRNA N3-cytidine)
- FPGS (folylpolyglutamate synthase)
- PRKX (protein kinase cAMP-dependent X-linked catalytic subunit)
- JDP2 (Jun dimerization protein 2)
- ACBD6 (acyl-CoA binding domain containing 6)
- TRAF4 (TNF receptor associated factor 4)
- MB21D2 (Mab-21 domain containing 2)
- KNL1 (kinetochore scaffold 1)
- ZUP1 (zinc finger containing ubiquitin peptidase 1)
- BIRC5 (baculoviral IAP repeat containing 5)
- ZNF280B (zinc finger protein 280B)
- KCTD2 (potassium channel tetramerization domain containing 2)
- DONSON (DNA replication fork stabilization factor DONSON)
- CDC123 (cell division cycle 123)
- ZHX3 (zinc fingers and homeoboxes 3)
- NAV2 (neuron navigator 2)
- SGMS1 (sphingomyelin synthase 1)
- PDSS1 (decaprenyl diphosphate synthase subunit 1)
- AXIN2 (axin 2)
- CYTH3 (cytohesin 3)
- TTC38 (tetratricopeptide repeat domain 38)
- SACK1D (scaffolding CK1 anchoring protein D)
- NEK6 (NIMA related kinase 6)
- DUS3L (dihydrouridine synthase 3 like)
- MYO10 (myosin X)
- RCOR2 (REST corepressor 2)
- TROAP (trophinin associated protein)
- GORASP1 (golgi reassembly stacking protein 1)
- TOP2A (DNA topoisomerase II alpha)
- CENPE (centromere protein E)
- JPT1 (Jupiter microtubule associated homolog 1)
- RNF181 (ring finger protein 181)
- EHF (ETS homologous factor)
- PRKCQ (protein kinase C theta)
- SESN2 (sestrin 2)
- RNF25 (ring finger protein 25)
- ACTR5 (actin related protein 5)
- KLHL8 (kelch like family member 8)
- EFNB2 (ephrin B2)
- NES (nestin)
- MACC1 (MET transcriptional regulator MACC1)
- NFE2L1 (NFE2 like bZIP transcription factor 1)
- TET2 (tet methylcytosine dioxygenase 2)
- SLC35A3 (solute carrier family 35 member A3)
- UBE2L6 (ubiquitin conjugating enzyme E2 L6)
- TPX2 (TPX2 microtubule nucleation factor)
